CPC014 A375 6H-hy-10456-10.0
Homo sapiens, Enrichr library LINCS L1000 Chem Pert

Set type: genes differentially expressed after treatment with a drug or compound
Resource: https://clue.io/

Up-regulated or higher (34):
KHDRBS3, DUSP6, DTNA, PLEC, FOXM1, KAT7, RPL31, AMZ2, PPFIBP2, CD68, KATNA1, BTN3A2, HBS1L, ABCC3, GNAI3, DNAH9, ADGB, AFM, HAVCR1, CDC14B, ITGA8, SERPINB3, IDH3B, EID1, HUS1,
PRY, HAX1, PLSCR4, CBLL1, ALMS1, FKBP1A, PPIA, PLEKHH3, FBXO9

Down-regulated or lower (32):
AP3S2, CHMP3, HLA-DOA, DUSP4, RUVBL1, PLSCR1, ABCG4, WASHC3, ZSCAN18, ZSCAN2, DENND3, OPLAH, PPP2R5D, CD7, CANX, DHRS2, ABCA5, TACC2, IGFBP1, HSPH1, ACSBG1, ZKSCAN4, MTHFD2, TOR1A, IL1R1,
ZMIZ1, GRM2, MTCL1, CLCA2, SUB1, ADAMTS7, MELK
